# Genes Up-Regulated In HD Markers In hESCs GSE34201

Organism: Mus musculus
Source: Enrichr library HDSigDB Mouse 2021
Set type: gene signatures collected for Huntington's disease research
Resource: https://www.hdinhd.org/

Genes (216):
Adamtsl2, Bfsp1, Asxl1, Il13ra1, Svopl, Mtcl2, Bcdin3d, Macroh2a1, Rdm1, Prkd1, Tceal9, Prrg1, Macroh2a2, Nos2, Gsdme, Rgl1, Prune2, Map10, Arrdc3, Nap1l5, Cd99l2, Chchd2, Amot, Asb9, Pla2g7,
Comt, Id2, Spa17, Kifap3, Myom2, Aox1, Uprt, Gata3, Vtcn1, Pclaf, Epb41l5, Evi5l, Scg5, Lin7b, Tceal7, Tbc1d19, Cdk19, Tmem169, Adgrg1, Bmf, Spidr, Dhx32, Nhs, Bccip, Samd3,
Fbln1, Rbm41, Hs6st2, Tmem51, Eml1, Pros1, Chst13, Tbl1x, Pxylp1, Ccdc32, Reps2, Gamt, Tmem256, Rspo3, Opn3, Chd7, Pudp, Btg2, Syne4, Igflr1, Meis2, Hck, Rnasel, Ncald, Rln1,
Tst, Med14, Zfhx4, Pnma2, Dhrs4, Nipal3, Enox2, Epha4, Mapk10, Tmlhe, Arnt2, Iqck, Tspyl5, E2f2, Acta2, Tamm41, Prr36, Flrt3, Fzd8, Phka2, Fez1, Grm3, Fam161a, Sesn3, Anxa9,
Ctnnb1, Nlgn3, Dynlt2b, Mtus1, Larp6, Ptpn13, Olfml2a, Smad6, Mrpl43, Gpc3, Cc2d2a, Grhl2, Pck2, Tdrd7, Ppp1r17, Spink2, Limch1, Aim2, Sox9, Ier5, Mospd2, Ptgfrn, Ift52, Det1, Nr2f2,
Tagln3, Snca, Irx3, Mx2, Map2, Fbn2, Srsf12, Mybpc2, Bnipl, Klhl22, Bmp1, Ccdc167, Tfpi, Nrp1, Dagla, Sdk2, Aamdc, Zxdb, Tmsb15a, Kcng1, Snhg5, Cdh6, Cryba4, Ccdc92, Radx,
Shtn1, Ndufaf3, Ark2c, Cat, Rad51c, Hsp90aa1, Grp, Serp2, Maf, Myl4, Lrrc20, Thnsl2, Epdr1, Angptl2, Bcr, Sfrp1, Lrrn3, Dnase1l1, Gemin8, Hsf2, Tfap2a, Wls, Rnf144a, Folr1, Tmem79,
Rb1, Slc16a9, Actc1, Armh4, Ifi27l2b, Atp9a, Tsc22d3, Rhobtb3, Nlrp2, Rarb, Cklf, Plcl2, Rpp25l, Odc1, Plekhb1, Fzd5, Fhod3, Fignl2, Tedc1, Sh3pxd2a, Ptges, Ube2a, Qpct, Cbln1, Cdk10,
Pja1, Acot4, Ano9, Sh3kbp1, Pls3, Dhdh, Hdac6, Tnfrsf19, Cask, Rxra, Fzd3, Steap1, Lactb2, Dlx5, Alox5, Ccm2l

Study: GSE34201
